# Cbl 70Z Y371S Stable GSE121176 3

Organism: Mus musculus
Source: Enrichr library RNAseq Automatic GEO Signatures Mouse
Set type: genes differentially expressed between conditions of a GEO RNA-seq study

Up-regulated or higher (250):
Arhgef40, Fmnl2, Rtkn2, Medag, Cdk6, Ccnd1, Dpy19l1, St6gal1, Msn, Aspm, Epg5, Sema5a, Camsap2, Rbpj, Sox9, Itgb3, Tmem72, Suclg2, Zcchc24, Cask, Dkk2, Nhsl3, Spred2, Peak1, Cblb,
Zfhx3, Azin1, Slk, Spry4, Ppm1l, Uhrf1, Thada, Sorcs2, Pi15, Lrrc8b, Scd1, Ipo7, Cenpf, Fam110c, Rictor, Acsbg1, Hlf, Myo1b, Rasa1, Mtcl1, Capn6, Hycc2, Osbp2, Tm4sf1, Cep170,
Rgs16, Ptpre, Camkk2, Akt3, Dip2c, Tenm4, Cytip, Dab2, Septin9, Snx27, Spp1, Ubn2, Nin, Wwtr1, Klhl11, Kitl, Rassf8, Txnip, Sp1, Parvb, Arhgap31, Bltp2, Scara5, Sesn3, Slc41a1,
Hmga1b, Sparcl1, Purb, Gas2l3, Mmp9, Adipor2, Ceacam1, Dock8, Tanc2, Map3k2, Crabp1, Frmd4a, Mmd, Sms, Nsd2, Edil3, Mecom, Cp, Ifi203, Hmgcr, Oaf, Alcam, Lamb1, Sms-ps, Zfp871,
Pik3cb, Ermp1, Igsf3, Agtr2, Ccbe1, Fgfr1, Ngef, Inhba, Rbpj-ps3, Slc22a23, Arl4c, Ank, Pank3, Lmbrd2, Fblim1, Map1b, Pkp4, Kntc1, Stk3, Il1rap, Papss1, Akap11, Efnb2, Eps8, Cdk20,
Upp1, Dkk3, Gja1, Tbx3, St3gal4, Lrig1, Sertad4, Etv1, Zfp618, Synj2, Zfp52, Gnb4, Sema7a, Acsl3, Met, Zc3h12c, Itga6, Tnfaip2, Anln, Enc1, Atp7a, Psd3, Lnpep, Lrrk2, Lama4,
Hmga1, Tead4, Zfp608, Otud4, Amd-ps3, Frmd6, Msln, Gpr149, Cd34, Lum, Ncapg2, Arhgap32, Atp8b4, Cd44, Trps1, Etnk1, Fut8, Gsap, Tiparp, Cbl, Etv5, Rgma, Hivep2, Gpd2, Cd200,
Etv4, Nab1, Dnaaf9, Vps13a, Casp3, Slc30a4, Dock7, Atad2, Col3a1, Ghr, Mast4, Nlrp4e, Pi4k2b, Cspg4, Dcn, Islr, Csrp2, Hspa12b, Ctsl, Hsd17b7, Iqgap1, Klhl28, Stc1, Arhgap22, Fgd4,
Klf7, Bnc1, Ipo13, Lss, Prune2, Epb41l1, Errfi1, Dusp6, Slc14a1, Itgbl1, Lrp8, Tmsb4x, Gabpb2, Zeb1, Slc16a13, Kdm7a, Alg10, Fgf2, Scd2, Mbtps2, Abl2, Lhfpl2, Cbx5, Rgmb, Gm5537,
Sipa1l3, Rif1, Hmga2, Emp1, Plxna4, Btg1, Wipf1, Angptl2, Csgalnact1, Spred1, Mex3a, Afdn, Stra6, Pcdh18, Lmo7, C3, Mapk6, Endod1, Pls3, Bdkrb2, Cyth3, Spred3, Acsl4, Sipa1, Gpc1

Down-regulated or lower (250):
Abcg2, Ablim1, Acta2, Adam23, Adamts2, Adamts5, Adm, Aff3, Agt, Akap12, Akr1b1, Aldh1a1, Amotl2, Ankrd1, Anpep, Anxa3, Anxa8, Aopep, Arap1, Arvcf, Atf5, Atg16l2, Atoh8, Atp1b1, Bmper,
Btg2, C1qtnf6, C1s1, C4b, Ca5b, Cacna1a, Cacna1g, Cacng7, Cavin2, Ccdc80, Ccn1, Ccn2, Ccn5, Ccr7, Cd248, Cd24a, Cdc42ep3, Cdsn, Cfap100, Chac1, Chst12, Cited2, Clip4, Cnn2, Col10a1,
Col18a1, Col1a1, Col1a2, Col5a1, Col5a2, Copz2, Crlf1, Crocc2, Cryab, Cst3, Ctxnd1, Cyb5r1, Cyp1b1, Cyp26b1, Cyp2c55, Dclk1, Ddr1, Dhrs3, Diras2, Dlc1, Dlk1, Dlk2, Dmkn, Dpep1, Dstn,
Dusp1, Dysf, Efemp2, Ehd4, Emb, Emilin2, Eno3, Nbl1, Epb41l4a, Ephx1, Etl4, F2r, F3, Fabp5, Fam114a1, Fam13c, Fbln2, Fbln5, Fgd3, Fhl2, Fkbp10, Fkbp7, Fkbp9, Foxf2, Fscn1,
Fst, Fstl1, Gadd45b, Galnt10, Glipr1, Gm14749, Gm6166, Gm6644, Gpr176, Gpr39, Grem2, Gsn, Hmox1, Id1, Id2, Id4, Ifi35, Igfbp7, Kdelr3, Klhdc8a, Lactb, Lamb2, Lgals9, Lgr4, Lox,
Loxl1, Loxl4, Ltbp2, Lurap1l, Lxn, Ly6a, Ly6c1, Man1a, Mapkapk3, Mmp11, Mterf4, Mustn1, Myd88, Naaa, Nadk2, Ndrg4, Nectin2, Neurl1a, Nherf1, Npnt, Npr3, Nrn1, Nrp1, Nsg1, Nucb1,
Nxn, Ogn, Olfm1, Id3, Osgep, P2rx3, P3h1, P3h4, Pawr, Pck2, Pcolce, Pcx, Pde8b, Pdgfrl, Pdia5, Peli2, Pkdcc, Plaat3, Plat, Plau, Plk2, Plpp1, Ppp2r5a, Prl2c2, Prl2c3,
Prnp, Prrx2, Prss23, Ptgis, Ptx3, Pycr1, Ramp3, Rara, Rasl11a, Rasl11b, Rcn3, Rgs4, Rnase4, RP24-560O24.2, Rps27l, Ryk, S1pr1, Sbsn, Sdc4, Sema3f, Serpine1, Serpinf1, Serpinh1, Shb, Shisa4,
Siglecg, Slc1a3, Slc39a13, Slc39a7, Slc3a2, Slc6a12, Smad6, Smad9, Smoc2, Sod3, Sparc, Spon2, Srpx2, St3gal5, Stard10, Steap1, Sulf2, Svep1, Syngr2, Sytl2, Tafa5, Tagln, Tent5b, Tgfbi, Thbs1,
Timp2, Timp3, Tinagl1, Tm2d2, Tmed9, Tmem109, Tmem119, Tmem132a, Tmem45a, Tnfrsf1b, Tom1, Tpm1, Trafd1, Tspan33, Tspan4, Tubb2a, U90926, Vasn, Vdr, Vegfd, Vgll3, Wfs1, Wwc1, Zdhhc2, Zfp503

Study: GSE121176
